Gene set: CA2
Organism: Homo sapiens
Source: Harmonizome dataset LINCS L1000 CMAP CRISPR Knockout Consensus Signatures
Set type: gene perturbation
Association: gene-gene associations by differential expression of gene A following perturbation of gene B
Measurement: gene expression by L1000 assay
carbonic anhydrase II. The protein encoded by this gene is one of several isozymes of carbonic anhydrase, which catalyzes reversible hydration of carbon dioxide. Defects in this enzyme are associated with osteopetrosis and renal tubular acidosis. Two transcript variants encoding different isoforms have been found for this gene. [provided by RefSeq, Jun 2014] (NCBI Entrez Gene Database, 760)
Link: https://ncbi.nlm.nih.gov/gene/760

Increased expression (250):
ADO, TSPAN8, EGR2, S100A10, IFI27, INHBA, CXCL5, MGP, TACSTD2, MAL, LAMC2, LTF, KRT19, FXYD3, COCH, NRN1, CDH1, CAPN3, UCHL1, FABP7, LCN2, SAT1, MICAL2, THBS2, PRKCA,
QPCT, TARP, IRS2, HERPUD1, MX1, SERINC5, ISG20, CEACAM6, BHLHE41, NEDD9, HMGCS1, RNF128, FAR2, CST1, PECR, LPAR6, MAF, LMCD1, COG7, DNAJB2, EPCAM, LEF1, MMP7, NRCAM, GREB1,
PSAP, NEBL, ALDH1A3, CXCL8, NUDT4, MAP9, SPINT2, IFIT1, BPHL, LCK, SFRP4, AGTPBP1, PMP2, PHLDA2, RCBTB2, IL2RG, MUC5B, MARCKSL1, PRKD1, NAP1L2, COL11A1, SCEL, KCNN2, IFI6, TNFSF10,
HSPA1A, DNAJC12, RARRES1, FKBP11, DNAJB9, COBL, ABCG2, TFDP2, DSP, SLC1A1, GPRC5A, C5AR1, LCP1, SLC16A4, PAPSS2, CREBL2, KYNU, GNAS, AMACR, PARP8, CLDN8, TYRP1, GABARAPL1, CEACAM7, VAMP8,
LGALS3, S100B, GDI2, AHR, RALB, H2AC6, NEU1, GSPT2, HERC6, DNTT, PNMA8A, BCL2A1, CADM1, LRP4, BEX4, MSMB, IFIH1, PI3, CD3D, SNHG32, PTGER4, CLTB, TM4SF1, SKAP2, NCF2,
FA2H, DDIT4, ARHGAP15, ATP5F1C, PROM1, SERPINA1, RADX, HDAC9, THBS1, TNFAIP3, STEAP1, LXN, CHI3L2, ICA1, DDX11, PADI2, CLEC11A, SLC7A7, MAFB, AOC1, IL1RN, ANXA1, PRKCH, HSPA8, FOXC1,
ELF5, FGF1, CD55, ANXA2P2, SLC4A4, MYO6, STK38L, CRELD2, SELL, TCEAL2, PLP1, RRAGD, ABHD4, PLBD1, TUBB2B, GPM6B, IDI1, OAS2, PFKP, GAS7, RPS26, SERPINB1, SHTN1, CCPG1, CAMK2N1,
GRN, ADRA2A, LTBP2, GCNT3, CXADR, NVL, CHP1, CTSD, CMAHP, RXYLT1, BGN, IPO13, AKT3, SERPINI1, FYB1, RAB25, SLC2A3, CSTA, OSTF1, GZMK, ZFP36L2, PARD3, B4GALT4, MOXD1, CYP1B1,
SPATA7, PEG3, CAST, PDCD4, RGS10, CD3E, KLHL24, CD59, ISG15, CEMIP, SNCA, ANOS1, GM2A, CRIPT, TASP1, SQOR, HSPA12A, VCAN, NME5, SOX10, LPXN, NAP1L3, MYO5A, NELL2, NRBF2,
ANXA11, P2RX4, ACTA2, CCL5, SATB2, HSP90AA1, SCG5, FOS, SEMA3B, PCSK1N, CLMN, GALNT3, CNPY3, SH3GLB1, VDAC2, QKI, ECM2, ID4, IFIT3, PCDH9, ST8SIA1, TCIM, TREM1, PLAUR, HTRA1

Decreased expression (249):
HSPB1, CHAC1, CLU, FABP4, NNMT, SLC38A1, TNNT1, CA2, FBN2, CFD, PAFAH1B1, LOX, FOXF1, CD36, TBC1D9, MGLL, LRRC17, TMT1A, CAV1, RRAGA, PLIN1, EREG, CRABP2, CXCL14, FASN,
TENT4A, OLFM1, NFATC3, MBOAT7, SLC39A6, MECOM, RNASE1, CILP, PLAGL1, HHEX, COL3A1, CXCL9, TCERG1, SERPING1, PRDX2, BTBD3, MMP2, ENPP2, ADIPOQ, SFRP1, DNMT1, TK1, SELENOP, AKR1C3, FBN1,
FIS1, UCP2, PPP1R3C, PDGFD, STAT3, PCGF3, MAEA, TNNI2, CIT, SCGB1D2, DNAJA3, LRIG1, G0S2, RAF1, APOB, PLA2G2A, ACTC1, AREG, MSX1, PBX1, FGFR2, FAM3C, FHL1, IMPA2, ANPEP,
NIT1, CTBP1, FSD1, SST, SUB1, CCL19, VPS72, EIF4G1, RTN2, HELLS, TPBG, SCD, FANCG, ABCB6, ZNF395, NTS, TFR2, CPB1, BDNF, HOXB2, ADARB1, SDC2, UBE2E3, LOXL2, CPA3,
PCOLCE, GATM, SLBP, TUT4, C1QB, CPNE1, C1QA, HPGD, HTR3A, CHN1, RAD51AP1, XK, GTSE1, SLC2A4RG, SLC75A1, UAP1, OIP5, VWF, MTMR1, LSS, TARDBP, EHHADH, TGFB1, DIPK1A, NPM3,
CSK, RND3, OSMR, HOXC10, ESPL1, IGF2BP3, EGLN3, SLC4A2, DES, IDO1, RNF24, LYVE1, DSE, RNF115, TMEM165, RTL8C, RBBP8, CTSG, TOM1L1, ZDHHC13, KANK1, LUC7L3, ACSL1, CHI3L1, PCK1,
SEMA3F, EMP3, ACKR1, LMNB1, ELP1, IPO9, ASPH, GAREM1, BCL11A, SETD5, ORC1, SDC3, LY6E, PLPP3, PDGFRL, PMF1, PAXIP1, PDZD2, MTA1, ADH1B, MEIS1, MLF2, FGFR1, H1-0, CLCA2,
PLEK, SCGB2A1, TECR, PTP4A3, CENPM, APOC3, SLC6A3, TGFB3, PDE2A, HSPA4L, PBK, RHOB, KIF14, LYZ, MAD2L1, CARM1, CLC, SPC25, TFF3, CLIC2, NCAPG, ASNS, SHC1, ETS2, MUC16,
NAA15, CRP, SEPTIN10, OXCT1, LAMA5, ATP5F1D, NEIL3, SPRY1, B4GALT5, NXN, ACAT2, DPT, HBB, FLNC, NFATC4, CPE, STK25, PSAT1, CXCR4, CYBRD1, CERK, AADAC, ELAC2, GPR37, CGA,
FBLN1, FCER1A, KLHL41, AZGP1, GABRE, PPFIA1, SRGN, NDUFB6, GARS1, GBA1LP, PANK3, NOVA1, ADAM9, KIF20A, CREB1, SLCO4A1, ERBB4, ITIH1, CXCL10, LSM5, PDGFRA, RUBCN, SLIT2, CIRBP
